Organism: Homo sapiens
Source: Harmonizome dataset LINCS L1000 CMAP Chemical Perturbation Consensus Signatures
Set type: small molecule perturbation
Association: gene-small molecule associations by differential expression of gene following small molecule perturbation
Measurement: gene expression by L1000 assay

Increased expression (213):
CCL11, MYOG, FLT3, TNNT2, AUNIP, EAF2, VAMP1, EPB41L3, LHPP, MZB1, IRF8, SAMHD1, TNFRSF17, GNPAT, CELF2, BCS1L, UGT2A3, IFIT1, MYH3, BAG3, TBC1D31, SLC17A1, SKP2, CSF1R, PLEK,
DMAC2, RPS28, TBCE, CTNND1, POU4F2, SNRPA, CDKL1, SRPK3, ERCC6L, ZNF536, JCHAIN, HSPA2, TRPV5, RIN2, MYH8, RHOH, CORO1A, ISG15, CHRNA1, GLE1, EIF3K, CRHBP, MYF5, CYTH4, PPP2R5E,
CYSLTR2, RIC8B, PRUNE2, PIN1, ABCB1, FABP2, CCDC88C, LILRB4, CCNT1, DNAJC6, STMN2, LAT2, TEK, RNGTT, DNMT3B, GPR65, CCDC28B, TLN2, IRAG2, TARDBP, LY86, MYOD1, RGS5, SNRPF, ADIPOR2,
MLEC, NKRF, TSC1, KIF20A, SCARF1, NEFM, BLK, OAS1, MARK4, PINLYP, IFIH1, PTGS1, CDC6, CALCB, FGL2, ORC1, SNRNP25, CDC27, BIN2, ZNF175, HEXIM1, LCP2, SLF2, SCLY, ARMCX1,
TPX2, ZNF473, NOL11, CD48, ZNF34, SULT4A1, SNHG3, FOXN2, SLC17A6, STIP1, SLC6A12, TNFSF9, CAMTA1, KEL, TSLIG3A, GATA2, ABCC5, USPL1, ECSIT, KCNAB2, ACAP1, TUBB4B, XAF1, MYBPH, FLT4,
FAIM2, TRPM3, PPP2R2B, AJAP1, RBM42, CDH6, KDM5A, PARP2, MAP2K2, LAS1L, REG1A, KCNK12, CLEC1A, CASQ2, RIMBP2, MPHOSPH9, OAS2, COX6A1, PFDN1, PPP1R14D, CITED2, EIF2B3, PTTG1, TTC13, GNG3,
ST6GALNAC2, CXCL9, ZNF574, DDX49, RABL3, PIAS4, UBE2J1, GIPC2, CSTF2, DIPK1A, ZNF345, ACE2, NDUFS7, ACTMAP, CARTPT, PRPH, OLFML2A, IFIT5, MRPL22, KIF20B, NTRK1, NOC2L, ATOH1, ADAMTSL3, SAP18,
CCND2, KPNA2, NDUFA1, H2BC3, SAE1, SEC14L5, TNRC6B, MCM10, MTUS2, MAP3K13, HCLS1, CDK6, PSMC5, HARS1, DOLPP1, INTS11, E2F8, ARPP21, OR1F1, ATP1A3, MIS18BP1, PRIM2, JAM3, CXCL10, MUC2,
EXO1, KCNJ14, CEP70, ART4, PCBP3, ERCC4, ALAD, GATA3, EPB41, VPS8, SAXO6, IFI44L, PCF11

Decreased expression (188):
ITGA10, LIF, DLX5, PDGFC, EMP1, ACAN, DLL3, FKBP10, NAB1, THBS3, SERPINE1, MMP19, IER3, CCT6B, MR1, C1QL1, ROPN1B, MCL1, MEGF6, PLEKHA6, SERPINB5, TWF2, KCNN4, CFD, TMEM134,
UXS1, PER2, CLDN4, PYGO1, NPAS2, PRSS21, PARP3, GPRC5B, SAV1, PHLDA1, GTPBP2, EGR2, MMP14, NOTCH2, YIPF2, KRT4, NCK2, TTC19, IL13RA2, APOD, IL1R1, PRAME, PTPN12, CRYBG2, S100A3,
HS3ST1, ACVR1, TMEM127, GNPDA1, SKI, HNRNPDL, TSPAN14, PRKD1, SEMA4F, FEZ2, RUSF1, LINC01565, IGF1R, ANKH, TRIB1, TMEM185B, METTL9, EFNB3, STX4, EFS, ELF3, LRP4, TSC22D1, GRTP1, CCN2,
ZDHHC4, TXNRD3, RASAL2, LGSN, GCNT3, ANXA11, RNF24, FOXG1, GABRP, REV1, MAGEA3, CLCF1, SCNN1B, ZNF768, OR7A17, EFHC1, TWIST1, LAMB3, CRIP1, CDK20, BHLHE40, SLC11A1, IFT56, UBE2E3, IBSP,
EGR3, DECR1, RAB28, KLF6, SLIT1, PCDHGA9, HERC2P3, SNX13, ICA1, ELF5, NIPSNAP2, SMARCC1, CHPF2, NFATC2IP, DGKA, IRS1, STRA6, ZNF282, RIPOR1, HGSNAT, FOSL1, TCF12, PHLDA2, TMEM8B, RGS17,
INHBA, MANSC1, DLX6, PFKFB4, ARID5B, MALL, BAZ1A, NFIB, PLAGL1, PANK2, TNKS2, CTSB, ABCA5, POM121L9P, PIM1, POLR1E, CNMD, SDHC, IFNGR2, ARL4C, ALOX12, SCRG1, UBASH3A, WWP2, DNALI1,
PDZRN3, LRP1, PXDC1, LRRC8E, NFKBIE, ID4, FAT1, DUSP4, RGS20, ADCY1, TBL2, CRIP2, LALBA, SLC25A24, ZNF778, KLHDC2, MEPE, TJP3, S100A2, ARL4A, MTCH2, ADAM12, RNF146, ARF5, PLP2,
ADAMTSL4, FZD8, PGAP6, PLXNB1, COL11A2, PCOLCE2, STAMBP, P3H4, PRDM13, SCGB1A1, YWHAZ, CLUL1, MRTFB

Set: BRD-K45974539
